Set: DGUOK
Species: Homo sapiens
Database: Harmonizome dataset LINCS L1000 CMAP CRISPR Knockout Consensus Signatures
Description: deoxyguanosine kinase. In mammalian cells, the phosphorylation of purine deoxyribonucleosides is mediated predominantly by two deoxyribonucleoside kinases, cytosolic deoxycytidine kinase and mitochondrial deoxyguanosine kinase. The protein encoded by this gene is responsible for phosphorylation of purine deoxyribonucleosides in the mitochondrial matrix. In addition, this protein phosphorylates several purine deoxyribonucleoside analogs used in the treatment of lymphoproliferative disorders, and this phosphorylation is critical for the effectiveness of the analogs. Alternative splice variants encoding different protein isoforms have been described for this gene. [provided by RefSeq, Jul 2008] (NCBI Entrez Gene Database, 1716)
Link: https://ncbi.nlm.nih.gov/gene/1716
Set type: gene perturbation
Association: gene-gene associations by differential expression of gene A following perturbation of gene B
Measurement: gene expression by L1000 assay

Increased expression (249):
SLC39A14 PCNA POSTN MAGEA3 MTUS1 MFAP5 MT1E CCP110 ME2 DMD SLC19A2 LRRFIP1 CD163 ZBTB35 ANKRD10 ZNF281 CAV1 VSIG4 ASPN MT1G MT1H ELANE ELP1 AHCYL1 SLC16A1
SPEN FAM120A RBMS1 DMXL2 ABAT PSD3 FNDC3B REV3L CITED2 NEAT1 SERPINB2 PPL MT1HL1 PLS1 CYP26B1 EFEMP1 GOLM1 GNA11 SLC2A5 DPP8 TSPAN7 MGP KLF7 RHOB F13A1
GALNT12 S100A8 PAXBP1 IGFBP5 S100A9 C1S SPRR1B CASP10 RNPS1 SLC39A6 MT1F LGALS3BP CHD9 PLBD1 PURA ACSL1 AZU1 TASOR2 MAN2A1 KIF14 CAB39 TNS3 ITGA6 GLS SLC31A2
SPINK1 CSRP3 LAIR1 CREB3L2 RTN4 KANK1 AKR1B10 SPRR2B GNAQ GDE1 ADCY9 PLTP HIPK3 CDA CADM1 CMAHP CLIP1 FBXW7 MS4A4A DLG1 TENT5A FASTKD1 SNAPC1 CHPT1 ADIPOR2
MARCHF7 MSX1 CAPN7 SUN1 COL6A1 SLC26A2 PFN2 UAP1 NRN1 RCAN1 TNFSF10 FOXO1 HK2 MET ATP13A3 NAT1 MT1X ERAP2 NNT GALNT2 ARFGEF2 BICD2 SAP30 SS18L1 MT2A
ZCCHC14 KTN1 TAGLN CELF2 EIF5B RBPJ LMAN1 PCSK5 ITPRID2 RERE CEL C2CD5 DNMBP CA12 CTSG OGT ZEB2 RPS6KA5 LIG4 CFH CAV2 INPP4A ACD DST RUFY3
CAPRIN1 GBP2 IRS1 CSDE1 CTSZ DRAM1 ARID5B EDRF1 DNAJA3 BMP2 ATRN SLC7A1 KRT17 ENTPD4 USP34 GYS1 SPOCK1 HOXB6 IDE TMEM135 ASAP2 PWP1 SPTAN1 EPB41L4B THOC2
ACTN4 PKN2 ZNF638 EXOC5 CD70 KMT5B AUH BAG2 ENO2 NIPBL KIF13B RBM26 CD164 INSR ZC3H11A SNX10 FOXD1 LYST TMEM230 KRT16 IARS2 FZD6 TLK2 GOLGA8A SPTBN1
PDGFC RAB23 CLTB ZBTB16 SPTLC1 ODAM PAX6 SPRR1A NPIPA1 SLC1A3 RNF6 TPD52 MERTK EHBP1 SLCO4A1 SLC25A36 MYO5C IRAK3 TCERG1 TRAPPC8 NRIP1 IQGAP2 S100A12 IRS2 EIF4G1
CEP350 ZNF654 TCF4 XPO7 RETREG1 LAMA3 TPD52L1 PAM BCL6 STK39 STK38L ZBTB1 PRTN3 ITSN2 PTGER3 BMAL2 ARHGAP32 DEFB1 ANKRD12 PUM2 AHI1 ABHD17B GOLGA4 GRIA2

Decreased expression (250):
EIF5A, DLK1, CD52, PAPSS2, LGALS1, IL7R, SPON1, TUBB2A, STK10, MAP7, PUF60, MDK, TFPI2, CSTA, HEY1, NRGN, HMGCS1, MUC16, CD81, AKR7A2, GNG11, PTN, CLU, IGFBP2, PPBP,
MSMB, SRGN, NEFH, ALAS2, SNCA, IER5, GMPR, AQP3, CPA3, NPTX2, SERPINB6, PITPNC1, TGFBI, AHSP, MB, SPINT2, TUBA1A, RAP2A, SELENBP1, RGS1, LXN, SERPINE2, TBX3, LAMP3, NPIPB3,
PF4, THBS1, GPX1, STEAP1, PDZK1IP1, GRB7, HOPX, ZNF721, SPON2, GTPBP8, WFDC1, CDH1, GPRC5C, GUCY1B1, ABCC4, LAT2, PIP, NNMT, EPCAM, SPRY4, PTGDS, TCF7, SLC34A2, NKX3-1, P3H2,
CLEC7A, RGS10, TRIB2, DNAJC12, MARCKSL1, CGA, QPCT, HBD, TNIK, TMEM14B, CEMIP, CD36, EPB42, ROBO1, SLC7A11, CRABP2, AKR7A3, ELF3, BAMBI, HOXD1, ODC1, ISYNA1, AZGP1, CD48, RPP40,
IFI6, PTK2, CCL5, SLC22A4, KRT19, UROS, CRYM, NEU1, WLS, BANF1, PRKAR2B, GALNT6, F3, NTS, GPR137B, VEGFA, SCAND1, ACOX2, UROD, ZFP36L1, NRIP3, SPINK4, ENC1, ACP3, SFTPC,
EDNRA, CYP4B1, LCN2, MLF1, GTF2H3, GUK1, GUCY1A1, MSLN, CRABP1, SAT1, SLC16A6, COG7, ANXA6, PENK, PON2, CHMP4A, TRMT2B, CCNB1, MRPS18A, POR, ACP5, SERPINB9, LCK, DACH1, LGALS13,
MAP3K5, DKK3, ID4, CD83, CYP1B1, FOXF1, KRT8, CYB5A, FOXA1, CXCL8, SIRT5, NR2F1, CLDN3, BPHL, UBE2L6, ZNF160, SCGB1A1, ADIRF, ABHD11, FXYD6, MSMO1, PXDC1, HSPA6, MLPH, GLRX5,
ZNF652, RGS3, PEG3, NPR3, BASP1, VIM, PADI2, CX3CR1, VCAM1, CTBP2, IFI44, NLRP2, BBOX1, BLVRB, LYZ, BPIFA1, LBH, DEGS1, NDUFB7, TMEM254, DCTPP1, DGKZ, LTB, SLC44A4, COL2A1,
PHLDA2, CHST1, TIMM17B, PHLDA1, RFNG, FBN2, CX3CL1, PEA15, IDO1, ADD3, COLEC12, PIP4K2A, SLC12A2, ATF3, NBL1, AQP1, MARCKS, POLE3, TYROBP, SPDEF, GPX4, LAMP5, ALDH5A1, IGFBP4, CPE,
PRPS1, TIMM10, ATP8B1, TNNT1, MAP2K6, NUSAP1, CH25H, PLEK, PPIB, R3HDM4, TSPAN15, PROM1, DUSP2, GYPC, CD8A, LYRM4, ZNF331, RCBTB2, CD300A, RNF5, HMBS, FOLR1, MATN2, NQO2, NEK2
